Organism: Homo sapiens
Source: Harmonizome dataset LINCS L1000 CMAP CRISPR Knockout Consensus Signatures
Set type: gene perturbation
Association: gene-gene associations by differential expression of gene A following perturbation of gene B
Measurement: gene expression by L1000 assay

Increased expression (250):
FIS1, MAP7, FABP4, GAPDH, C3, CXCL14, IFI27, CCN2, ASPN, LUM, CHAC1, PLAAT3, MGLL, MFAP5, CD93, MSLN, COMP, NNMT, KLF6, ADH1B, BHLHE41, MTUS1, PON3, SFRP4, MVP,
DDX21, AGTR1, IRS2, SCGB1D2, FBLN5, DCN, FILIP1L, AK1, RRAGA, FBLN2, MBL2, RNASE1, THBS4, TENT5A, MXRA5, ACKR3, DSP, STXBP2, CLC, THBS1, SCGB2A1, GNAI1, CFH, CYB5A, ISG15,
EIF6, KLK5, CD36, TMEM47, MFAP2, CALML5, RGS5, THBS2, SCGB2A2, ASS1, CASP10, CLIC5, HSPA1A, HSPA2, SLC43A3, INSR, NPEPL1, FN1, MCOLN1, REC8, GPX4, CEMIP2, ALDH1A1, NVL, CCNA1,
PYCARD, CYB5R2, OPHN1, TAGLN, SEMA3B, EPCAM, PRG2, BMP4, NR4A2, ABLIM1, PSMA7, BAG1, STX3, INHBB, SPON2, TIMP3, LRRC15, WDR7, CLEC3B, CYBA, TXNL1, EEF1A2, MAST4, ENPP1, PTGIS,
SCD5, PIP, TM4SF4, PLIN2, ANKRD11, MYO6, TMEM204, ABCA8, AEBP1, LAMA2, OXA1L, MGAT4B, CILP, COL3A1, CST6, SOX17, COL18A1, SERPING1, MISP, ATF3, MUC2, GULP1, PSMD4, STK10, SLPI,
RGCC, KRT23, FAM50A, SPON1, SERPINB5, DYNC1H1, TCN1, NID2, TGFB3, RPS27L, HEBP2, ESR1, ASRGL1, CST1, ADGRG6, ADIPOQ, KLK7, PSAT1, MYH10, IER5, ZNF423, MYRF, MYH11, PDGFRL, AMDHD2,
PLIN1, COL14A1, SPINK1, GOLGA8H, PERP, ANXA3, RCAN3, ECM1, POLR2D, KLK6, ETS2, GAS1, AKAP12, EIF5A, TFDP1, L1CAM, ECM2, MFAP4, SKIC2, TCIM, POLR2L, CES3, TMEM176B, SERPINA5, CUL4A,
CRK, CXADR, KDSR, SLC7A11, SERF2, PLPP2, PILRB, ARHGAP29, OXTR, AREG, AZGP1, DOCK9, EFNA1, ZFAND5, CTSG, PALMD, KLK10, AHNAK2, ELOVL5, MAFG, LYPD1, TMC6, CCND1, AOC3, CLU,
BAG6, CHST1, KLHDC2, RRAD, SLIT2, MSX1, TUBB4B, EDF1, GAB2, MECOM, PIM1, RASSF2, IFITM2, RFTN1, MYL9, LRRFIP1, HOXB6, PXDN, EVA1B, PDZK1, LIMCH1, F2RL1, SST, TALDO1, ADGRF5,
MCM7, FLII, SCUBE2, MMP10, ILK, GAS6, LGALS4, SLC39A8, DDAH2, SLC75A1, GNAS, KLC1, TST, TCP1, IFI6, FBXO2, TNIP1, HNRNPAB, CRIP1, GLOD4, TPPP3, PNN, DEFA4, GRP, PHF10

Decreased expression (250):
SSBP2, HS2ST1, ATP6V1D, DPYD, IGFBP5, PCP4, TIMM22, COPS7A, TMEM158, CRYBG1, CSRP3, LGALS3, TGFBI, CYP1B1, CHST2, PLCB1, KRT15, SPOCK1, TSPAN7, AKAP8, ALDH7A1, KAT2B, CD9, CXCL13, CADM1,
MYBL1, PRKCA, HIC2, PTK2, MAL, WIF1, PRPS2, BASP1, MS4A1, GARS1, SMS, CSTA, RAD23B, PAK1, MMP9, KYNU, ALDH1A2, APOBEC3G, ATP8A1, P2RX5, SLC35A3, EFEMP1, KMO, SNX10, ENC1,
PLOD2, PDE8B, MXRA7, SCN3A, SPRED2, PFN2, APLP2, PKIA, BLNK, IL2RG, P3H2, SFRP1, MLF2, NDRG1, SLC15A2, RIMS3, ARG2, PPM1H, IKBKE, ATP2B1, FGFR3, PRKD3, CA11, ENO2, ADARB1,
SMIM7, PARM1, ANPEP, NKX3-1, CA12, GAP43, RACGAP1, CXCL9, TNC, MAF, CEP15, VCAM1, ID1, MTMR2, ANO3, TSPAN5, ABI1, SYT1, CD3D, PHTF2, NIPSNAP2, PEG10, PRAME, ITPR1, KRT6A,
GLUL, KRT13, DMXL2, NDRG3, S100A8, ZNF468, VEGFA, PLEKHF2, LRRC40, FUCA1, NTAQ1, ALOX5, MAGEA3, NMD3, TMEM183A, FGF13, ARB2A, COG7, PPP1R3C, FXYD3, ALG13, LPAR6, CLEC4A, PPM1B, CCL5,
ZNF45, ARPP21, DMXL1, UAP1, PFKM, TIAM1, PKM, GPM6A, CHI3L2, XPO7, TBC1D31, RCAN1, GPRASP1, RCBTB2, NDUFA5, TFDP2, SYNGR3, SLC4A1, PDGFC, NCOA1, NPM3, ZFP36L1, ITGAV, ACAP2, SIRT3,
ZNF91, CLEC10A, GNPTAB, NPY, RASGRP1, LRP4, DLEU1, IL27RA, PENK, EFNB3, STAM, SOCS1, PRF1, PYROXD1, ARFGAP3, SPATS2, CDC7, CTSB, TWF1, SGMS1, MIOS, METAP1, ZNF239, PCLO, COPS4,
GLS, RUBCNL, ATP13A3, LOXL2, XCL1, RRAS2, DLK1, RSAD1, EBAG9, COCH, DMD, SORL1, AMD1, GSAP, CLIC2, POU2AF1, PFKP, DSE, CHN1, SDHD, CALB1, FOXG1, ACP3, EIF4E, FSD1,
PLEK2, STK17A, DCK, PLS3, STK38L, XPOT, FKBP1A, CSGALNACT1, GNAO1, NEK7, CORO2B, ALOX15B, PGAP3, SELENOF, SERPINE2, KRT5, FAM168A, TCEAL1, DLG1, ADAM19, CCL18, SYNE1, PKP1, HMGB2, GPR88,
LIMA1, SUSD4, ZNF226, PAK1IP1, ALDH6A1, FGFBP1, ACTR2, IRF2, UQCRC2, OCRL, VPS13B, EEF1AKMT3, TMEM106B, IL2RB, OPA1, S100A9, STK26, DCP2, CD2, CD1E, DBF4, CD27, SSX2IP, MSMO1, CD247

Set: MAP3K2
mitogen-activated protein kinase kinase kinase 2. The protein encoded by this gene is a member of serine/threonine protein kinase family. This kinase preferentially activates other kinases involved in the MAP kinase signaling pathway. This kinase has been shown to directly phosphorylate and activate Ikappa B kinases, and thus plays a role in NF-kappa B signaling pathway. This kinase has also been found to bind and activate protein kinase C-related kinase 2, which suggests its involvement in a regulated signaling process. [provided by RefSeq, Jul 2008] (NCBI Entrez Gene Database, 10746)
Link: https://ncbi.nlm.nih.gov/gene/10746
